# FGFR3 KNOCKDOWNSHRNA 616DOXYCYCLINEINDUCEDHUMAN GSE41035 SAMPLE 1253

Organism: Homo sapiens
Source: KEA3, kinase perturbations GEO library
Content: genes that change after a single kinase is perturbed (GEO study)

Genes (307):
PLBD1, NIBAN1, LOC100506984, ZNF581, LBH, SMCR8, ARHGEF6, LOC101928333, PRICKLE1, ITLN1, CCL26, H2BC8, SCNN1G, SHISA6, MOSMO, RPL36, CACNA1F, CCDC80, SMIM1, LOC100505711, MT1X, MEIS3P1, ACOT6, REG3G, GSAP,
CALB1, FANCI, GASK1B, CD72, TG, EPDR1, LRRK1, CFAP70, REG1CP, COL4A2, PRRG4, SMAD9, LOC101929384, TUBB, LINC01289, HCLS1, GPR34, PROS1, LOC728819, WLS, CDT1, ARMCX2, NECTIN3, PDGFD, SECTM1,
GSC, FLJ32790, PLIN1, BEX4, SCT, ACCS, GSTM4, MND1, CLECL1, UBE2E2, SHF, IL13RA2, C16orf54, MYH7, F9, EPHX4, MNS1, LOC100505918, DNAJB4, LOC541473, APOBEC3B, WNT5B, SSX7, LINC00487, UGT2A2,
SEPTIN10, CDCA5, TCEAL8, CNN3, UBE2C, GPR85, TMC4, ZNF683, MT1HL1, BDH2, HCFC1R1, SKP2, IRS1, RBM11, OVOS2P, IQGAP2, LURAP1L, NID1, SHANK1, GIMAP2, TMPO-AS1, AOX2P, LOC439938, WASIR1, STATH,
TRIB3, LAMB2, TRIP6, PERM1, ANKLE1, LRP2BP, NUSAP1, TRBV27, DIO2-AS1, ZNF850, CRISP3, C5orf34, KIAA0408, MDK, PCDHB2, ASF1B, H2AC17, KEL, RGS9BP, DPH6-DT, CYTOR, PCLAF, BASP1, LOC497256, CTSK,
VHRT, LY96, SOX30, HEYL, TMEM132D, ZNF286B, SINHCAF, SLC5A11, FAM89A, TDRD6, HMHB1, LOC101929680, IGSF11-AS1, PKN3, SERPINH1, CNGA1, CENPV, C1orf220, LMNTD2, SMCO4, LOC440704, IFITM1, CDCA4, MLC1, MYH6,
MIR924HG, LOC375196, LOC100287407, PRC1, DCP1B, PLAGL1, PRTN3, MYADM, LINC00466, LOC100505478, LGALS13, NMB, GLTPD2, CENPM, LRRN1, PLSCR4, PDZK1, ZNF549, DEPDC1B, MRC1, IFI44L, ODAD3, ZNF471, ERP27, STARD8,
ENTREP1, LGALS1, LOC100505728, IFI27, RYR1, B9D1, ACMSD, MT2A, FANCG, MGC2889, NALF2, PCDHB7, EEF1A2, ADCYAP1R1, TMEM139, GHDC, LOC100507123, NT5M, SMIM3, SYNPR-AS1, HCK, GPX3, AOC1, ZNF610, CATSPERZ,
ECI2, CDCA7, ZBTB7C-AS2, EVA1A, ZNF415, C1RL, GALM, IFI27L2, LOC100130219, LINC03124, HLA-DMA, CYP2W1, SLC35G2, LOC101928767, LGR5, SNCAIP-AS3, HCP5, LINC00921, CLTRN, CYSLTR2, CTHRC1, FAM238C, LOC727869, H1-8, TMED7-TICAM2,
PODXL2, NOX4, RASA4B, LINC00543, MIEF2, MCOLN3, CSAG3, DEPDC1-AS1, ABTB3, LOC100507557, NAP1L5, LOC100129620, XKRX, S100A4, SELENOP, ASB9, LOC100506088, MAST1, ROBO1, ZDHHC8BP, MAPK7, SIGLEC5, KCNQ4, SLC16A10, TP53,
LRRK2, TVP23B, POFUT4, TYMSOS, IFI6, COCH, KLRA1P, PNRC1, CDKN3, LAMP3, VASN, IRF9, RAB6B, CCDC183, SACK1G, NEURL1B, IGFBP2, MAN1A1, SMAD7, FGF13, MAP2, PDGFC, NRGN, EPHA7, TPX2,
RASA4, ARSG, TNP1, HOXB2, IRF7, COL6A2, HES4, TSPAN2, SMIM22, LOC101928222, LOC100505501, ARMCX3, IFIT1, CCDC85A, WDR76, LOC728613, ADGRD1, NRARP, SLC7A10, PTX3, QPRT, FEZ1, ANKRD6, SAMD13, MT1H,
LOC101928940, COL17A1, ARMCX6, GGT7, SPP1, SNHG29, EPN2
